GSE62843,GSE64371 2 V 5 FURAN MOUSE
Mus musculus, Enrichr library RummaGEO DrugPerturbations 2025

Study: GSE62843, GSE64371
Set type: genes differentially expressed after treatment with a drug or compound
Resource: https://rummageo.com/

Up-regulated or higher (1006):
A1cf, Abca1, Abcc2, Abce1, Abhd13, Abhd14b, Abhd17b, Abhd17c, Abhd2, Abi1, Abl2, Acap2, Acbd5, Acly, Acmsd, Acsf2, Acsl4, Actb, Actr2, Actr3, Acvr1, Adam17, Adamts1, Adgrl1, Adgrl2,
Adi1, Adk, Adrb2, Adss2, Aebp2, Aen, Aff1, Aff4, Afp, Aftph, Agfg1, Ago1, Ago2, Agps, Ahctf1, Ak3, Aldh1b1, Alg2, Alkbh5, Alyref, Amfr, Ammecr1l, Amot, Amotl2, Anapc16,
Ank2, Ankra2, Ankrd13c, Ankrd23, Ankrd52, Anp32b, Anp32e, Anxa11, Aox1, Ap1g1, Ap3s1, Ap5m1, Api5, Aplp2, App, Appbp2, Arcn1, Arf3, Arf5, Arf6, Arfgef1, Arhgap23, Arhgap5, Arhgef12, Arid4b,
Arih1, Arl5a, Arl6ip1, Arl6ip6, Arnt, Asah1, Asb8, Asph, Atad1, Atad2b, Atf1, Atf3, Atf4, Atf7, Atf7ip, Atic, Atl3, Atn1, Atp13a3, Atp1b1, Atp2a2, Atp2b2, Atp2c1, Atp6ap1, Atp6ap2,
Atp6v0c, Atp6v1b2, Atp8b1, Atxn7l3b, Bach2, Baz2a, Bcl2l11, Bgn, Bhlhe41, Bicral, Bmp2k, Bmpr1a, Bmpr2, Bpnt2, Brd2, Brip1, Brwd1, Bsg, Btaf1, Btg2, Bzw1, Ca12, Ca5b, Cacfd1, Cacna2d4,
Cacng4, Cacul1, Calb1, Cald1, Calr, Camk2n1, Canx, Capn12, Capn7, Caprin1, Capza1, Capza2, Casd1, Cavin1, Cbl, Cbll1, Cbx5, Ccdc184, Ccdc186, Ccdc47, Ccdc88c, Ccdc93, Ccl22, Ccn1, Ccnd1,
Ccng1, Ccni, Ccnt1, Ccnt2, Ccser2, Cd164, Cd300lg, Cd81, Cdc25a, Cdc42, Cdc50b, Cdk15, Cdk17, Cdk19, Cdkn1a, Cdkn1b, Cebpa, Cebpb, Celf1, Cemip2, Cenpc1, Cep170, Cep170b, Cept1, Cers2,
Cers6, Cfl1, Cflar, Chd1, Chordc1, Chp1, Clcn3, Cldn1, Clint1, Cltc, Cmtm4, Cmtm6, Cnbp, Cnot6, Coa5, Col14a1, Col1a1, Col6a3, Colec10, Copa, Coq10b, Cpeb2, Cpeb4, Cpne3, Creb1,
Creb3l2, Crebbp, Crip2, Crk, Crkl, Crtap, Cry1, Csnk1a1, Ctcf, Ctnnb1, Ctnnd1, Cxadr, Cyp4v3, D5Ertd579e, Dach1, Dcaf12, Dcaf7, Dcbld2, Ddah1, Ddias, Ddit4l, Ddx19b, Ddx21, Ddx23, Ddx3x,
Ddx42, Ddx5, Ddx6, Desi2, Dglucy, Dhcr24, Dhrs9, Dhx36, Dlx6, Dnaja2, Dnajb4, Dnajb9, Dnajc5, Dnase1l3, Dock10, Dock5, Dppa2, Dr1, Dtx3l, Dusp11, Dusp16, Dusp6, Dusp8, Dynll2, Eaf1,
Eda2r, Edem3, Egr1, Ehmt1, Ei24, Eid1, Eif2ak3, EIF2S3, Eif3a, Eif4e, Eif4ebp2, Eif4g2, Eif5, Eif5a, Elk4, Ell2, Elovl5, Elp2, Emc1, Entpd5, Epb41, Epha5, Erbin, Ern1, Esr1,
Etf1, Etnk1, Ets1, Etv3, Evi5, F11r, F9, Fam168b, Fam199x, Fam91a1, Fat1, Fbxo11, Fbxo22, Fbxo30, Fbxo45, Fbxw11, Fem1c, Ferry3, Fgf15, Fgfr1op2, Fkbp1a, Fmo5, Fnbp1l, Fndc3b, Foxj3,
Foxn2, Frrs1l, Frs2, Fst, Furin, Fzd7, Gabarapl2, Gabpb2, Galnt1, Ganab, Gatad2a, Gatad2b, Gatm, Gbe1, Gclc, Gclm, Gdap2, Gdf15, Gfpt1, Ggct, Gls, Glud1, Glyr1, Gmcl1, Gna13,
Gnai3, Gnb1, Gng12, Golga4, Golim4, Golph3, Gopc, Gosr1, Gpam, Gpatch8, Gpbp1l1, Gpc4, Gpr37, Grb2, Gria3, Gsk3a, Gsk3b, Gspt1, Gtf2a1, Gtpbp10, Gtse1, Gsr, H1f2, H3-3B, H3c1,
Hapstr1, Hectd1, Hexim1, Hif1a, Hivep1, Hmgb1, Hmgcs1, Hmox1, Hnf4g, Hnrnpab, Hnrnpc, Hnrnph1, Hnrnpk, Hnrnpl, Hnrnpul2, Hook1, Hs2st1, Hs6st1, Hsf2, Hsph1, Huwe1, Hykk, Hyou1, Ibtk, Icam1,
Id2, Ier5, Ifngr1, Igfbp4, Igfbp5, Ikbkg, Il23a, Inhba, Inhbe, Ino80d, Insig1, Ipmk, Ipo7, Ipo9, Iqgap2, Irf2, Irf2bp2, Irf2bpl, Irs1, Itgav, Itgb1, Itih5, Iws1, Jade3, Jak1,
Jmy, Jpt2, Jun, Jund, Kat6a, Kat7, Kbtbd2, Kctd14, Kctd18, Kctd9, Kdm2a, Kdm5a, Kdm5b, Kdm5c, Kdm6b, Kdr, Khsrp, Kif13b, Mpp1, Kif21a, Kif5b, Kit, Klf11, Klf6, Klf9,
Klhdc10, Klhl12, Klhl13, Klhl5, Klhl9, Kmt2e, Kpna1, Kpna4, Kpna6, Kpnb1, Kras, L3mbtl3, Lacc1, Lamc1, Lamp1, Larp4, Lasp1, Lats1, Lbh, Lcor, Lgmn, Lgr4, Lhfpl1, Lin7c, Litaf,
Lman1, Lnpep, Lnx2, Lonrf1, Loxhd1, Lpgat1, Lratd2, Lrig2, Lrrc3, Lrrc47, Lrrc58, Lrrc7, Lsm14a, Lysmd3, Man1a, Man2a1, Maob, Map2k1, Map2k7, Map3k20, Map3k3, Map3k5, Map3k7, Mapk1, Mapk1ip1l,
Mapk6, Mapre1, Marchf6, Marcks, Marcksl1, Mbnl1, Mbnl2, Mc1r, Mcl1, Mcu, Mdga2, Mdm2, Med13, Mef2d, Metap1, Mettl9, Mga, Mgam, Mib1, Micall1, Mideas, Midn, Mier1, Mier3, Mink1, Mip,
Mlf2, Mmp12, Mmp13, Mmp16, Mob1b, Mob3b, Mon1b, Morf4l2, Mospd3, Mreg, Mrpl50, Msi2, Msmo1, Msn, Mtdh, Mtf2, Mtmr12, Mttp, Mtus1, Muc6, Myadm, Myh9, Myo9a, Myoz3, N4bp1,
Naa30, Nab2, Nabp1, Napg, Nars1, Nbr1, Ndfip2, Ndp, Necap1, Net1, Nfatc2ip, Nfkbiz, Nfxl1, Nfyb, Nherf1, Nhlrc4, Nid1, Nin, Nipa2, Noc3l, Nol11, Nol6, Nos1, Notch2, Npffr1,
Nptn, Nr1d2, Nr2f2, Nr3c1, Sf1, Nrbf2, Nrip1, Nsd1, Nsd3, Nsf, Ntn4, Nuak2, Nucks1, Nudcd2, Nufip2, Nup153, Nus1, Nyap2, Or6a2, Osgin1, Otp, Otud1, Otud4, Otud7b, Oxsm,
P4ha2, P4hb, Pafah1b2, Paip1, Pak2, Pakap, Palld, Pals1, Pan3, Papola, Patl1, Pcf11, Pck1, Pcsk6, Pcyox1l, Pcyt1a, Pdcl, Pde6a, Pdha1, Pdk4, Pdpk1, Pds5a, Pds5b, Pecam1, Peg10,
Pgap2, Pgpep1, Phactr4, Phf21a, Phf3, Phkg1, Phlda3, Pianp, Picalm, Pid1, Pigm, Pik3r1, Pikfyve, Pip5k1a, Pirt, Pitpnm2, Pkn2, Pkp4, Plaa, Plekha1, Plk2, Pls3, Pmepa1, Polr2a, Polr3g,
Pon2, Pou1f1, Pou3f3, Ppfia1, Ppig, Ppil4, Ppip5k2, Ppm1h, Ppp1cb, Ppp1r15b, Ppp1r18, Ppp1r3c, Ppp1r9b, Ppp2r3a, Ppp3r1, Ppp4r2, Ppp4r3a, Ppp6c, Prdm15, Prelid3b, Prex2, Prkaa2, Prkaca, Prkar1a, Rax,
Prnp, Prox1, Prpf38b, Prps1, Prr15, Prrc2b, Prune1, Psme3, Pstpip2, Ptbp1, Ptch1, Pten, Pter, Ptges3, Ptma, Ptms, Ptp4a1, Ptpn12, Pum1, Pum2, Purb, Tns1, Qki, Qrich1, R3hdm2,
R3hdm4, Rab10, Rab12, Rab14, Rab18, Rab1a, Rab21, Rab33b, Rab5b, Rab6a, Rabgap1, Rabl3, Rac1, Rad21, Rad23b, Ranbp6, Rap2c, Rapgef2, Rbbp4, Rbbp5, Rbfox2, Rbm26, Rbm27, Rbm28, Rbm39,
Rc3h1, Rcan1, Rcor1, Rdh12, Reps2, Rest, Rev1, Rfk, Rfx3, Rgs5, Rhbdf2, Rhob, Rictor, Rida, Rmnd5a, Rnd3, Rnf11, Rnf115, Rnf125, Rnf139, Rnf14, Rnf144b, Rnf145, Rnf149, Rnf19a,
Rnf2, Rnf20, Rnf38, Rnf44, Rnf5, Rnf6, Rora, Rorb, Rpe, Rprd1b, Rreb1, Rrp8, Rrs1, Rsl24d1, Rsrc2, Rtbdn, Rxfp1, Rybp, Samd4, Sass6, Cd36, Sebox, Sec24a, Sec24d, Secisbp2l,
Selenoi, Selenop, Senp2, Septin11, Serinc1, Serinc3, Serp1, Sesn2, Set, Setd2, Setd5, Setd7, Sf3b3, Sfpq, Sft2d2, Sfxn3, Sgk1, Sgms1, Sgpl1, Sgpp1, Sh3d19, Shc1, Shoc2, SIAH1, Sik1,
Sinhcaf, Ski, Skil, Skp1, Slain2, Slbp, Slc10a2, Slc12a2, Slc16a12, Slc17a4, Slc1a3, Slc1a4, Slc25a15, Slc25a30, Slc25a37, Slc25a39, Slc2a3, Slc30a1, Slc30a3, Slc33a1, Slc35a2, Slc35d1, Slc38a2, Slc41a2, Slc60a1,
Slc9b2, Slmap, Slpi, Smad1, Smarcc1, Smg1, Smg7, Smim3, Smim30, Smim36, Smim7, Sntb1, Sntb2, Snx12, Snx13, Socs4, Sod3, Sorbs2, Sos1, Sp1, Sparc, Spats1, Spns1, Spns3, Spop,
Sppl2a, Spred1, Spred2, Sprtn, Sptan1, Sptbn1, Srebf2, Srrm1, Srsf10, Srxn1, Ssr1, St13, St3gal1, Stard4, Stard5, Stard7, Steap4, Stim1, Stk24, Stk35, Stox2, Strn, Stt3a, Stx16, Suco,
Suox, Suz12, Sv2c, Syncrip, Tab2, Tada1, Taf1, Taf13, Tagln2, Taok1, Taok3, Tbata, Tbc1d10b, Tbc1d12, Tbc1d8b, Tbl1xr1, Tbx18, Tcea1, Tead1, Tent4b, Tet2, Tfdp1, Tfe3, Tfrc, Tgfbr1,
Tgfbr2, Tgfbr3, Tgif1, Thoc2, Thrap3, Timm8a1, Tiprl, Tlcd5, Tle5, Tlnrd1, Tm9sf2, Tm9sf3, Tmed10, Tmed2, Tmem117, Tmem167b, Tmem43, Tmem59, Tmem65, Tmem86b, Tmem87a, Tmem87b, Tmx3, Tnfrsf12a, Tnks2,
Tnpo1, Tnpo2, Tnrc18, Tob1, Tor1aip2, Tpd52, Tpm3, Tpm4, Tra2a, Traf3, Tram1, Trib1, Trim25, Trip11, Trip12, Trp53inp1, Trpm7, Tsc22d2, Tsc22d3, Tsku, Tubb2a, Tulp1, Tut7, Tvp23b, Txnrd1,
Ube2d1, Ube2e3, Ube2l6, Ube2q2, Ube2v1, Ubp1, Ubqln1, Ubr1, Ubr3, Ubxn7, Ucp2, Uevld, Ugdh, Uhmk1, Ulk3, Ulk4, Unkl, Usp1, Usp32, Usp33, Usp53, Usp7, Usp9x, Vapa, Vasp,
Vcam1, Vcpip1, Vegfa, Vkorc1l1, Vmp1, Vwa5b2, Wac, Wasl, Wdr1, Wdr13, Wdr26, Wdr37, Wdr77, Wdr82, Wipf1, Wnk1, Wtap, Xiap, Xkr9, Xpo1, Xpo7, Xpot, Xpr1, Yap1, Yipf6,
Yod1, Ypel2, Yrdc, Ythdf2, Ywhag, Ywhah, Ywhaz, Zbtb18, Zbtb21, Zbtb35, Zbtb41, Zc3h4, Zeb2, Zfhx4, Zfp24, Zfp609, Zfp652, Zfr, Zfx, Zhx1, Zhx2, Zmat3, Zmiz1, Zmpste24, Zmym4,
Zmynd11, ZNF280B, ZNF839, Znrf2, Zwint

Down-regulated or lower (849):
Tmem258, Cpn1, Idnk, Use1, Ubac2, Itpr2, Asgr2, Ftcd, Cenpx, SERHL2, Itih4, Tom1l2, Hsd17b8, Amer1, Jmjd8, Ndufa3, Haao, Reep6, Trafd1, Prxl2b, Akr7a5, Cant1, Fads1, Psmb8, Rbmxl2,
Rpl7, Eef1g, Tshz1, Rps10, Galt, Fbxo33, Serpina6, Borcs7, Arpc3, Bst2, Elof1, Park7, Grina, Dgat2, Larp1, Fam50a, Tmem97, Ttc36, Atp5f1e, Rps14, Dcxr, Yif1a, Raly, Rps28, Rrp1,
Dmac2, Cela1, Anapc13, Nudt16, Jkamp, Ap1s3, Gcat, Grhpr, Cops4, Abcb8, Hamp, Atp5f1a, Gls2, Cox4i1, Gckr, Pcp4l1, Ndufb2, Hal, Rpl6, Lrrc61, Psme1, Ccdc107, Hpx, Bfar, Serpinf1,
Rps2, Gadd45gip1, Slc25a11, Dad1, Blvrb, Mrpl34, Hmox2, Asl, Cox19, Gpt, Dcps, Mcrip2, Rpl34, Msx2, Ocel1, Romo1, Emp2, Coro1b, Rack1, Sf3b5, Plg, Rfc5, Larp4b, Ndufa9, Prelid1,
Churc1, Pcbd2, Ecm1, Scrn2, Acadvl, Cdhr5, Rmc1, Hagh, Tle2, Ass1, Cyp2e1, Fabp1, Limd2, Stk11, Mroh6, Celf2, Serf2, Mrpl17, Prdx5, Surf1, Phyhd1, Snrpd2, Ccs, Ndufs3, Atp5po,
Hrg, Rnf168, Nr1i3, Eif4ebp3, Yif1b, Fbxl6, Mrpl47, Echdc2, Dus1l, Hgfac, Nudt7, Gnmt, Lonp1, Bptf, Hint1, Prdx2, Psmb4, Kars1, Csnk2b, Serping1, Btbd9, Lonp2, Lamtor2, Bdh1, Dnajc19,
Psmb10, Immt, Fam114a2, Timm8b, Pabpc4, Aup1, Gfus, Polr3h, Vamp8, Utp11, Tnrc6a, Dnase2a, Rps16, Cox5a, Pabpn1, Arid2, Ndufs4, Acaa2, Rpl28, Apeh, Mrpl11, Ncbp2as2, Sds, Mrps18a, Pih1d1,
Nat9, Rps9, Mrpl24, CES3, Rpl38, Pygl, Csrp3, Ypel3, Timm44, Peli1, Tmem205, Rabac1, Slc38a3, Cops6, Endog, Slc10a1, Ttr, Aldh7a1, Rps6, Sharpin, Atp5pf, Lamtor4, Ptov1, Pex16, Tex264,
Tm7sf2, Cox7a2, Dbi, Cpox, Rps27a, Eif3d, Cdk5rap3, Prkar2a, Angptl3, pc, Pet100, Foxp1, Ttc38, Lias, Mrpl27, Pigq, Fcf1, Naprt, Tcirg1, Phka2, Atp5mj, Gpat4, Polr1g, Fggy, Gcgr,
Ndufs1, Nme3, Metap1d, Psmd1, Tlcd2, Slc67a1, Pycr3, Cisd3, Sla2, Kng1, Ptgds, Apom, Igfals, Rp9, Nrp1, Fau, Rps4x, Ebpl, Lipc, Ltc4s, Bmf, Vkorc1, Ak2, Aadat, Mterf4,
Chmp2a, Retsat, Mrpl15, Bola1, Orm1, Hint2, Bco1, Ubxn6, Ndufa13, Cope, Cyp46a1, Tmem131l, Cox14, Tmed5, Ndufb3, Micos13, Apoa1, Etfdh, Col18a1, Eif3i, St3gal3, Dpm3, Psmc3, Cox7c, Edf1,
Lhpp, Rpl15, Tcf25, Rpl37a, Akap8l, Azgp1, Mrps16, Cops3, Dmgdh, Ndufs7, Stap2, Eif6, Eef2kmt, Tlcd1, Rps3, Krt18, Map2k5, Chchd10, Agxt, Grn, Acsm1, Trappc2l, Adhfe1, Fn3k, Myg1,
Tcea3, Fbxo31, Msl1, Ube2r2, Tst, Rpl23a, Atp6v0b, Slco2b1, F12, Prodh2, Mblac2, Actn4, Apoc1, Igf1, Pmm2, Rpl7a, Pbxip1, Ctsa, Timmdc1, Egln2, Etfbkmt, Mrpl28, Ndufa2, Afm, Tmem150a,
Maf, Sqor, Puf60, Coq9, Dctn2, Npepl1, Acy3, Lect2, Agxt2, Fkbp8, Galk1, Mdh2, Uqcc5, Pcsk4, Eif3f, Timm9, Alad, Uqcc3, Eef2, Gabrq, Gamt, H2aj, Mcee, Dpp7, Skic2,
Naglu, Cbs, Rpp21, Tfr2, Echdc3, Lrtm1, Abcb6, Fkbp2, Ech1, Eef1d, Rpl11, Ndrg2, Aldh1l1, Inca1, Atp5mc1, Atp5f1b, Ephx2, Abhd11, Zranb1, Cmtm8, Supt4a, Cyc1, Polr2f, Rpl10a, Hpd,
Eef1a1, Zbtb7a, Hp, Tmem256, Pigr, Rpl17, Nr1i2, Tmem53, Aspdh, Khk, Decr1, Oaf, Rplp1, Acy1, Tmem276, Csnk1g2, Aspscr1, Trabd, Pebp1, Adck5, Atg7, Ctsh, Rex1bd, Oplah, Eif3k,
Camkk2, Atp5mf, Mgll, Dalrd3, Rpl19, Psmb3, Pink1, C8g, Onecut2, Gapdh, Rpl3, Aldh2, Exosc5, Foxn3, Pik3ca, Ahsg, Fkbp6, Naxe, Rplp0, Rpl13, Mmrn2, Mul1, Coq10a, Sfi1, Fxn,
Psmb9, Rpl32, Brap, Acad10, Psmc4, Mrps24, Tmt1b, Snrk, Sil1, Ntrk1, Irf3, Sult1a1, Vcp, Elob, ADH1C, Mrpl58, Phb2, Rpl21, Rbp4, Cpn2, Rsrp1, Tecpr1, Sdf4, Gc, Nfkbib,
Ndufc2, Gnb2, Sirt3, Aldh16a1, Ndufa11, Abhd17a, Ppp1r16a, Lrg1, Ivd, Riiad1, FTL, Amdhd2, Gltpd2, F7, Masp2, Psme2, Srsf5, Cog4, Ctsl, Tns2, Tmem176a, Ext1, Mettl26, Fam124a, Zdhhc20,
Efr3a, Zbtb20, Ndufb9, Mdh1, Chd7, Tufm, Rpl26, Rps18, Proc, Emg1, Cisd1, Apof, Idh2, Tbc1d9b, Flot1, Hgs, fh, Pfkfb1, Baiap2, Acaa1a, Itih2, Cd47, Rmdn1, Ndufs2, Pxmp2,
Btbd2, Idh3g, Proz, Gstk1, Col27a1, Dym, Gchfr, Tkt, Fah, Olfml1, Rpl13a, Mrpl55, Rbck1, Bphl, Psmb1, Tysnd1, Rpl24, Hyal2, Limd1, Psmd3, Sucla2, Gpaa1, Ndufb8, Atp5mg, Agmat,
Tapbp, Otc, Rps15, Rplp2, Clic3, Atp6v1f, Clu, Tk1, Uqcr10, Lmf1, Ddrgk1, Polr2e, Emsy, Rpl36, Aqp9, Mrpl14, Macrod1, Tmco4, F10, Psmb7, Stab2, Rps21, Tsc2, Fbp1, Tcof1,
Uqcrc1, Son, Zfand2b, Carmil3, Lims2, Atp5mc3, Esd, Creb3l3, Sdhb, Stmp1, Gne, Sod1, Psmb6, Aldoa, Rpl31, Cox6a1, Tap2, Pcyt2, Ppib, Tmem160, Tgfbrap1, Fcgrt, Drap1, Mrpl37, Pgls,
Atraid, Serpina10, Stbd1, Tbc1d17, Timm13, Ctsz, BOLA2B, Antkmt, Slc51a, Rab24, Ccdc34, Atp5f1c, Ssbp1, Rps26, Eci1, Rtf1, Apoc4, Tmem259, Pex6, Urod, Ppox, Dnajc15, Anxa6, Sema4a, Apoa5,
Smoc1, Slc27a5, Zfhx3, Fetub, Grpel1, Slc26a1, Rtf2, Dpm1, Fdps, Acot7, Txnrd2, Tmem234, Rps11, Mtx1, Bscl2, Pwwp3a, Nras, Dkc1, Rps19, Acsl5, Fdx1, Ahcy, Hras, Ssr4, Fabp2,
Tm6sf2, Cct7, Cldn3, Uqcrb, Ndufb10, Agt, Slc12a7, Fxyd1, Ambp, Ndufa6, Ndufv3, Apoh, Atox1, Naa10, Rad9b, Apoc3, Gpihbp1, Hcfc1r1, Ddt, Psma6, Mrps12, Rnpepl1, Pdcd2, Tecr, Jade1,
Ndufs8, S100a13, Flad1, Snrpe, Atp5pb, Rpsa, Clpp, Serpinf2, Rpl41, Hsd17b10, Etfb, Igfbp2, Atp5f1d, Clpb, Gstz1, Fbxw7, Mpnd, Mpc2, Klf15, Ndufa8, Vtn, Rarres2, Rps25, Bckdha, Ang,
Tubgcp6, Hmgcs2, Hsd17b11, Srek1ip1, Prdx4, Pfdn6, Fmc1, Serpinc1, Rps8, Rpl14, Eif5b, Gsdmd, Cox6b1, Ebp, Notum, Rpl18, Pecr, Atp5mk, Cnpy2, Pemt, Cops5, Rnpep, Sec14l2, Myl6, Stk4,
Iah1, Tent5a, Gpx1, Mroh1, Lcat, Apoa2, Dtnbp1, Psmc2, Yipf1, Coxfa4, Rps7, Ndufs5, Rpl29, Tmprss6, Arpc1b, Haus7, Fuom, IFI27L2, Cyp27a1, Deptor, Ift20, Aurkaip1, H2ac19, Rpain, Sra1,
Ubn2, Eif3h, Mrps21, Nop53, Uqcrq, Dpcd, Ptprcap, Rpl8, Dcc, Abcc6, Aadac, Msrb1, Dbp, Bloc1s1, Psmb5, Sgpp2, Serpind1, Wdr18, Ndufb11, Acp5, Gys2, Prodh, Hgd, Csrp2, Bhmt2, Rps29,
Kdm7a, Uqcrc2, Ndufa1, Rpl36al, Ptprd, Clcn4, Atp5pd, Tmem134, Rps5, Ndufa7, Tm2d2, Sigirr, Rnh1, Uqcc2, Inf2, Alb, Ghrl, Mif, Rpl18a, Mrpl2, Apba3, Tor2a, Nt5c, Ndufs6, Sec62,
Yipf3, Mrpl39, Ifi35, Mecr, Pon1, Clcn2, Qars1, Adrm1, Ivl, Apoe, Psmd4, Ergic3, Leap2, Slc25a3, Dennd5b, Trh, Eci2, Scap, Gaa, Polr2j, Psma7, Acot13, Inmt, Sh3glb2, Sardh,
Itih1, Rnaseh2c, Atp5me, Mtch1, Snai3, Mrps15, Dpp4, Ddx24, Rnasek, Lmbrd1, Bcat2, Stard10, Hpn, Trappc6a, Ubl7, Mxd4, Nr1h3, Ndufb7, Ppdpf, Mrpl12, Ndufv1, Uqcrh, Uqcr11, Sptbn2, Cfb,
Ndufa5, Cox5b, Mcoln1, Map2k2, Josd2, Zbtb45, Cdc123, Sirt7, Cblc, Plin5, Wdpcp, Soat2, Cox7b, Dctpp1, Nfib, Cuta, Slc29a1, Cdh2, Idh3b, Clybl, Sytl1, Snf8, Nfkbia
